Organism: Homo sapiens
Source: Harmonizome dataset LINCS L1000 CMAP Signatures of Differentially Expressed Genes for Small Molecules
Set type: small molecule perturbation
Association: gene-small molecule associations by differential expression of gene following small molecule perturbation
Measurement: gene expression by L1000 assay

Increased expression (144):
NR4A1, ACKR3, H1-2, DLK1, HERPUD1, LAMP5, ISG20, CACNA2D2, NNMT, HMGCS1, FOSB, EIF1, SLC2A3, CHORDC1, MAFF, IER5, CCL20, GCH1, IGKV1-5, CXCL3, DUSP1, CXCL2, H2BC5, PDZD2, ZC3H12A,
DNAJB1, FOXO1, RNMT, CD55, ADM, SFRP4, IER3, CXCL13, PPP1R15A, KLF6, IER2, CEACAM7, SQLE, GNAS, RFTN1, PDGFA, IGLJ3, EGR1, IRF1, KDM3A, MSX1, JUN, H2BC12, GDPD5, TBPL1,
NR4A2, CRY1, TSPYL2, RHOB, BAMBI, CYLD, STIMATE, VAMP1, CCNL1, HSPA6, CDC34, IFRD1, ATF3, SQSTM1, MAP1LC3B, TOB2, RGS1, SAT1, SGK1, ZNF331, CXCL8, SCG5, APOC1, GADD45A, PITPNC1,
CHI3L1, RABGGTB, TFF3, ID3, CHIC2, TRIM36, RAB31, MIR22HG, PDE4B, DLC1, GUSBP11, JUNB, F2RL1, NFIL3, CHAC1, ZFP36, SOD2, PODXL, HES1, BMP2, NEAT1, CCN1, PEG3, YTHDF1, HBEGF,
TNFAIP3, DDIT4, NR4A3, MT1F, GADD45B, NUP58, ID1, HSPH1, TANK, GEM, PTP4A1, FOS, HSPA13, DDIT3, TIPARP, RGS16, BTG2, BHLHE40, XBP1, ANKRD10, IGHD, NFKBIA, PMAIP1, HRH1, DNAJB9,
MCL1, H2BC12L, H2AC6, SCGB2A1, XIST, SULF1, ZFAND5, SMC1A, HSPA5, SCG2, ELAPOR1, INHBA, BGN, 1060P11.3, CXCL9, FBN2, INSIG1, EIF2AK3, RGS2

Decreased expression (76):
- PEBP1 (phosphatidylethanolamine binding protein 1)
- SERPINE2 (serpin family E member 2)
- FLNA (filamin A)
- ALOX5 (arachidonate 5-lipoxygenase)
- HPGD (15-hydroxyprostaglandin dehydrogenase)
- ADIRF (adipogenesis regulatory factor)
- TRIM14 (tripartite motif containing 14)
- EIF1AY (eukaryotic translation initiation factor 1A Y-linked)
- TBC1D16 (TBC1 domain family member 16)
- ZDHHC3 (zDHHC palmitoyltransferase 3)
- TCN1 (transcobalamin 1)
- XPO7 (exportin 7)
- CSTA (cystatin A)
- JADE2 (jade family PHD finger 2)
- TGFBI (transforming growth factor beta induced)
- SUMO2 (small ubiquitin like modifier 2)
- IMPA2 (inositol monophosphatase 2)
- TNS3 (tensin 3)
- PPIC (peptidylprolyl isomerase C)
- CDK6 (cyclin dependent kinase 6)
- CCND1 (cyclin D1)
- AKR1C1 (aldo-keto reductase family 1 member C1)
- DES (desmin)
- LGALS3BP (galectin 3 binding protein)
- SORD (sorbitol dehydrogenase)
- VCAN (versican)
- UBE2C (ubiquitin conjugating enzyme E2 C)
- TNNT1 (troponin T1, slow skeletal type)
- IL1RN (interleukin 1 receptor antagonist)
- TSPAN3 (tetraspanin 3)
- SORL1 (sortilin related receptor 1)
- PSCA (prostate stem cell antigen)
- TCFL5 (transcription factor like 5)
- TMED2 (transmembrane p24 trafficking protein 2)
- KDM5D (lysine demethylase 5D)
- GATM (glycine amidinotransferase)
- NUSAP1 (nucleolar and spindle associated protein 1)
- ANPEP (alanyl aminopeptidase, membrane)
- FSCN1 (fascin actin-bundling protein 1)
- SLC16A7 (solute carrier family 16 member 7)
- TMPO (thymopoietin)
- LY6E (lymphocyte antigen 6 family member E)
- S100A2 (S100 calcium binding protein A2)
- NMU (neuromedin U)
- PRC1 (protein regulator of cytokinesis 1)
- CCNA2 (cyclin A2)
- TPX2 (TPX2 microtubule nucleation factor)
- BIRC5 (baculoviral IAP repeat containing 5)
- LOX (lysyl oxidase)
- TOP2A (DNA topoisomerase II alpha)
- CTSH (cathepsin H)
- PGM1 (phosphoglucomutase 1)
- UBE3C (ubiquitin protein ligase E3C)
- AKR1C3 (aldo-keto reductase family 1 member C3)
- CBX6 (chromobox 6)
- CAMKK2 (calcium/calmodulin dependent protein kinase kinase 2)
- CHRDL1 (chordin like 1)
- LYPLA1 (lysophospholipase 1)
- DDX3Y (DEAD-box helicase 3 Y-linked)
- SYPL1 (synaptophysin like 1)
- METRN (meteorin, glial cell differentiation regulator)
- ANP32A (acidic nuclear phosphoprotein 32 family member A)
- CD24 (CD24 molecule)
- CCNF (cyclin F)
- WSB2 (WD repeat and SOCS box containing 2)
- BST2 (bone marrow stromal cell antigen 2)
- GLUD1 (glutamate dehydrogenase 1)
- CST6 (cystatin E/M)
- SLC25A5 (solute carrier family 25 member 5)
- FGFR3 (fibroblast growth factor receptor 3)
- SRSF9 (serine and arginine rich splicing factor 9)
- TBL1XR1 (TBL1X/Y related 1)
- RPS4Y1 (ribosomal protein S4 Y-linked 1)
- HOXC6 (homeobox C6)
- PFKP (phosphofructokinase, platelet)
- PLK1 (polo like kinase 1)

Set: BRD-A19633847_PERHEXILINE MALEATE_SNUC5_6.0_h_10.0_um
